Gene list: CPD001 MCF7 24H-amethopterin (r,s)-10.0
Species: Homo sapiens
Database: Enrichr library LINCS L1000 Chem Pert
Set type: genes differentially expressed after treatment with a drug or compound
Resource: https://clue.io/

Up-regulated or higher (47):
- ADCK2 (aarF domain containing kinase 2)
- FOXM1 (forkhead box M1)
- DNM1L (dynamin 1L)
- ADORA3 (adenosine A3 receptor)
- PDLIM2 (PDZ and LIM domain 2)
- GSTK1 (glutathione S-transferase kappa 1)
- CRHR2 (corticotropin releasing hormone receptor 2)
- EGF (epidermal growth factor)
- ATOSB (atos homolog B)
- RAD50 (RAD50 double strand break repair protein)
- LIG3 (DNA ligase 3)
- EPB41L1 (erythrocyte membrane protein band 4.1 like 1)
- NPR2 (natriuretic peptide receptor 2)
- CTSB (cathepsin B)
- PRY (PTPN13 like Y-linked)
- PODNL1 (podocan like 1)
- GPR65 (G protein-coupled receptor 65)
- SYTL2 (synaptotagmin like 2)
- PSORS1C2 (psoriasis susceptibility 1 candidate 2)
- PLEKHH3 (pleckstrin homology, MyTH4 and FERM domain containing H3)
- ULK2 (unc-51 like autophagy activating kinase 2)
- SHTN1 (shootin 1)
- NOL7 (nucleolar protein 7)
- CACNG4 (calcium voltage-gated channel auxiliary subunit gamma 4)
- RAB5C (RAB5C, member RAS oncogene family)
- PPP6R1 (protein phosphatase 6 regulatory subunit 1)
- ARHGEF10 (Rho guanine nucleotide exchange factor 10)
- KAT7 (lysine acetyltransferase 7)
- KCNH4 (potassium voltage-gated channel subfamily H member 4)
- DKFZP434C153
- COL10A1 (collagen type X alpha 1 chain)
- SIGLEC8 (sialic acid binding Ig like lectin 8)
- CLN8 (CLN8 transmembrane ER and ERGIC protein)
- ABCA6 (ATP binding cassette subfamily A member 6)
- IL16 (interleukin 16)
- ATRAID (all-trans retinoic acid induced differentiation factor)
- CYP1A2 (cytochrome P450 family 1 subfamily A member 2)
- SPICE1 (spindle and centriole associated protein 1)
- RHOV (ras homolog family member V)
- KNL1 (kinetochore scaffold 1)
- ABCA5 (ATP binding cassette subfamily A member 5)
- HIC2 (HIC ZBTB transcriptional repressor 2)
- IDH2 (isocitrate dehydrogenase (NADP(+)) 2)
- EIF4E (eukaryotic translation initiation factor 4E)
- ATXN2L (ataxin 2 like)
- GSAP (gamma-secretase activating protein)
- BHLHE40 (basic helix-loop-helix family member e40)

Down-regulated or lower (108):
- ABCC6 (ATP binding cassette subfamily C member 6)
- ABCG1 (ATP binding cassette subfamily G member 1)
- ACAT2 (acetyl-CoA acetyltransferase 2)
- ADAM22 (ADAM metallopeptidase domain 22)
- ADAM5 (ADAM metallopeptidase domain 5 (pseudogene))
- ADAMTSL3 (ADAMTS like 3)
- ADM (adrenomedullin)
- ADRB2 (adrenoceptor beta 2)
- ADSS2 (adenylosuccinate synthase 2)
- AHCYL2 (adenosylhomocysteinase like 2)
- AKT2 (AKT serine/threonine kinase 2)
- AMD1 (adenosylmethionine decarboxylase 1)
- APOOL (apolipoprotein O like)
- ARAP2 (ArfGAP with RhoGAP domain, ankyrin repeat and PH domain 2)
- ARL1 (ARF like GTPase 1)
- ATF7IP (activating transcription factor 7 interacting protein)
- ATG9A (autophagy related 9A)
- BABAM2 (BRISC and BRCA1 A complex member 2)
- BACE2 (beta-secretase 2)
- BSPRY (B-box and SPRY domain containing)
- BTK (Bruton tyrosine kinase)
- C2 (complement C2)
- C2CD2 (C2 calcium dependent domain containing 2)
- CALCRL (calcitonin receptor like receptor)
- CAMK2A (calcium/calmodulin dependent protein kinase II alpha)
- CAMK2B (calcium/calmodulin dependent protein kinase II beta)
- CASP3 (caspase 3)
- CCDC25 (coiled-coil domain containing 25)
- CCHCR1 (coiled-coil alpha-helical rod protein 1)
- CCL5 (C-C motif chemokine ligand 5)
- CD86 (CD86 molecule)
- CES3 (carboxylesterase 3)
- CHD3 (chromodomain helicase DNA binding protein 3)
- CHD7 (chromodomain helicase DNA binding protein 7)
- CHEK1 (checkpoint kinase 1)
- CMPK1 (cytidine/uridine monophosphate kinase 1)
- CNIH1 (cornichon family member 1)
- CNOT4 (CCR4-NOT transcription complex subunit 4)
- COPS8 (COP9 signalosome subunit 8)
- CPNE3 (copine 3)
- CROCC (ciliary rootlet coiled-coil, rootletin)
- CSGALNACT2 (chondroitin sulfate N-acetylgalactosaminyltransferase 2)
- CXCR4 (C-X-C motif chemokine receptor 4)
- DBP (D-box binding PAR bZIP transcription factor)
- DCPS (decapping enzyme, scavenger)
- DDX19A (DEAD-box helicase 19A)
- DNAJA2 (DnaJ heat shock protein family (Hsp40) member A2)
- DOCK6 (dedicator of cytokinesis 6)
- DOK4 (docking protein 4)
- DRD1 (dopamine receptor D1)
- DSP (desmoplakin)
- DUSP4 (dual specificity phosphatase 4)
- EBF2 (EBF transcription factor 2)
- EBP (EBP cholestenol delta-isomerase)
- EHMT1 (euchromatic histone lysine methyltransferase 1)
- ELK1 (ETS transcription factor ELK1)
- ELK4 (ETS transcription factor ELK4)
- EMC9 (ER membrane protein complex subunit 9)
- EXOSC4 (exosome component 4)
- EZH1 (enhancer of zeste 1 polycomb repressive complex 2 subunit)
- FAM163A (family with sequence similarity 163 member A)
- FAM193B (family with sequence similarity 193 member B)
- FBRS (fibrosin)
- FGFR2 (fibroblast growth factor receptor 2)
- FLNA (filamin A)
- FLT1 (fms related receptor tyrosine kinase 1)
- FRZB (frizzled related protein)
- FXYD3 (FXYD domain containing ion transport regulator 3)
- GAP43 (growth associated protein 43)
- GAR1 (GAR1 ribonucleoprotein)
- GFI1B (growth factor independent 1B transcriptional repressor)
- GNAS (GNAS complex locus)
- GNPAT (glyceronephosphate O-acyltransferase)
- GTF3C2 (general transcription factor IIIC subunit 2)
- HADHB (hydroxyacyl-CoA dehydrogenase trifunctional multienzyme complex subunit beta)
- HGFAC (HGF activator)
- HMG20B (high mobility group 20B)
- HMGCR (3-hydroxy-3-methylglutaryl-CoA reductase)
- HSPH1 (heat shock protein family H (Hsp110) member 1)
- IGHM (immunoglobulin heavy constant mu)
- ILF2 (interleukin enhancer binding factor 2)
- ILRUN (inflammation and lipid regulator with UBA-like and NBR1-like domains)
- INPP1 (inositol polyphosphate-1-phosphatase)
- KHDC4 (KH domain containing 4, pre-mRNA splicing factor)
- KRIT1 (KRIT1 ankyrin repeat containing)
- LAMA3 (laminin subunit alpha 3)
- LINC00588 (long independently transcribed non-coding RNA 588)
- LMTK1 (lemur tail kinase 1)
- LSR (lipolysis stimulated lipoprotein receptor)
- MTCL1 (microtubule crosslinking factor 1)
- NALF2 (NALCN channel auxiliary factor 2)
- NFE2L2 (NFE2 like bZIP transcription factor 2)
- NUP93 (nucleoporin 93)
- OXCT1 (3-oxoacid CoA-transferase 1)
- PGRMC1 (progesterone receptor membrane component 1)
- PIN1 (peptidylprolyl cis/trans isomerase, NIMA-interacting 1)
- PRB1 (proline rich protein BstNI subfamily 1)
- PROM1 (prominin 1)
- PSME2 (proteasome activator subunit 2)
- RAI14 (retinoic acid induced 14)
- RALA (RAS like proto-oncogene A)
- RETREG2 (reticulophagy regulator family member 2)
- RXYLT1 (ribitol xylosyltransferase 1)
- STAT5B (signal transducer and activator of transcription 5B)
- TIMM17B (translocase of inner mitochondrial membrane 17B)
- TPD52L2 (TPD52 like 2)
- WIPF2 (WAS/WASL interacting protein family member 2)
- ZNF586 (zinc finger protein 586)
